Set: CPC018 MCF7 6H-fluspirilen-10.0
Species: Homo sapiens
Database: Enrichr library LINCS L1000 Chem Pert
Set type: genes differentially expressed after treatment with a drug or compound
Resource: https://clue.io/

Up-regulated or higher (47):
ACSBG1, ADH5, AKR1C1, AMOT, AMT, AMZ2, ARHGAP28, ARID1A, ATF5, ATP6V0E1, BABAM2, BATF, CA12, CACYBP, CBFA2T2, CD164, CDC20, CHRNG, CLCN7, COQ8A, CRISP1, DENR, DLGAP1, DLGAP4, DSG2,
EDEM1, EP400, EPB41L1, ESYT1, ETAA1, GABBR2, H4C4, HCG4B, IL1R1, INPP4A, ISL1, MELK, NAV2, NAXD, NOTCH1, NPR2, OGFRL1, P2RY2, PRKAR1A, RHOV, TWF2, ZNF287

Down-regulated or lower (33):
EBLN2, ITCH, FAM120A, TG, RPA1, OR10J1, CTNNAL1, PPBP, HSPG2, DDX28, CCL17, IGHM, CHRNA5, PHKA1, SATB1, ACTL7A, REEP4, PKLR, TBC1D1, DDB1, SYNRG, DYNC1LI2, BMAL1, CHAC1, AVEN,
MAPKBP1, NPEPL1, RREB1, PPIA, CACNA1I, ZNF148, ALDH3B1, GFUS
